Gene set: MCF7 AMINOGLUTETHIMIDE 1ΜM 24H
Species: Homo sapiens
Database: Enrichr library Sciplex Drug Perturbation Signatures 2025
Set type: genes differentially expressed after treatment with a drug or compound
Resource: https://jaspar.elixir.no/

Up-regulated or higher (499):
CSDE1, RAB3GAP1, ANP32A, GART, PICALM, CCAR1, GPRC5A, MARCHF7, ARHGAP12, PATJ, CNOT6, SRSF2, NOL11, YWHAB, PTPN12, ENSA, NOP56, SMG6, ERBB4, HSPA8, SMIM44, ESR1, VEZF1, PSME4, RCOR1,
RHOC, RPS6, DGKH, NDUFAF6, ANLN, UBL4A, ARF1, ATP5F1B, CEP350, RPS11, NAA25, RPL6, PREX1, ACTN4, ARCN1, FASN, MGLL, XBP1, CHLSN, RPL8, ARHGAP11A, TUFM, RPLP0, KRIT1, KPNA6,
PA2G4, RPL37A, BCAS3, PI4KB, SFSWAP, CENPE, RPS19, ARID1A, GPC6, MAPK3, PBRM1, KPNA2, AKAP8, CKAP5, TOP2A, DCXR, TXNRD1, SPINT2, COX8A, PSMD11, SKIC8, MRPL13, BAZ1B, CLTC, PBX1,
BMPR1B, ATAD2, RPL38, TTC6, HSPD1, PRKDC, PRUNE1, PRPF40A, USP1, BCAS2, AIMP2, CLTB, NACC1, PSMA7, SP3, WDR1, TMOD3, MRPL3, PRDX2, PTP4A2, FIGN, ZFR, RBMX, NCBP3, RBL1,
OAZ1, NFE2L1, FRS2, ADAM17, RNASE7, BLTP2, SLC25A30, INO80D, CRACDL, ABHD2, UBP1, ZFYVE16, MYL6, ZNF217, RPS6KB1, STIP1, UBE2J2, SNRNP200, FTSJ3, METAP2, PHACTR2, LIMS1, ADNP, TRIM56, RPL15,
MCM9, PHTF1, FAF1, PPDPF, STAMBP, ZMYM5, STC2, AP1G1, USP37, MRPS34, TOP1, HNRNPU, DTNA, RABIF, E2F3, RBM47, WDR45B, GNGT1, CRY2, SS18L1, HYCC2, CTCF, GNB2, SPG11, PRPF8,
PFKP, FARSA, LOC112694756, IER3, MDM2, RPL30, CHD4, NIBAN2, DNMT1, NEMF, DAZAP1, PRR11, APLP2, TPI1, RPSA, TASOR2, AAK1, PLOD3, LTAP1, H2AZ1, PRRC2C, CAPRIN1, SNRPA, PRKCA, RNASET2,
GPATCH4, DNAJC2, WIPF2, TSC22D2, RDH11, HS6ST3, H3-3B, HNRNPR, RSL1D1, EVL, MYO9A, ACTG1, WAPL, RHOA, DLG5, PRKD3, SET, ARHGDIA, ADRM1, CEP290, CCT4, RPL39, KRT8, TULP3, AGAP1,
TPX2, RPS15A, GATA3, CALM1, POLA1, RPS27, BPTF, CLDN7, SNX5, MAPKAP1, RPS2, SRRM1, RPS17, DMWD, ADGRL1, MBNL1, ASAP1, COBLL1, KARS1, PPP3CA, STXBP5, PCSK6, NCAPD2, PDLIM5, CDK4,
CCT5, UGDH, LCOR, MTG2, SHARPIN, PSMB4, PSPC1, FLNA, HNRNPUL1, MAVS, METTL2A, ANXA5, AGPAT5, ATXN2, PAPSS2, MTDH, BRI3BP, WWC1, BCAR3, CD81, RPS21, AMBRA1, STRN3, TMPO, WNK1,
RPL32, TM9SF4, FOXN2, DICER1, MKI67, KRT18, RPS16, SLC25A1, PEBP1, USP15, SEC24D, OGA, HNRNPC, YWHAG, SETD1B, DDX24, H1-0, LRP8, NUSAP1, SCRN1, HSBP1, UBR4, DLGAP3, RPN1, ZCCHC14,
UBB, DGCR2, BRCA1, EPB41L5, SLC75A1, POTEF, TUBB, GPD2, IST1, MASTL, SIN3A, MED13, KITLG, GMDS, NAV1, PCYT1A, EIF3A, COX4I1, JARID2, ZFAND6, ACLY, XRCC3, GNAS, CAPNS1, FNBP1L,
VGLL4, COX7A2, DEK, PTGES2, CELSR2, MAL2, TRIP12, EFTUD2, PTPRK, PSMA5, KIF2A, RPS20, ANP32B, FUT8, COG3, DCAF7, CALU, RPS4X, UBXN4, MPHOSPH9, DYNC1LI2, THOC7, NHERF1, VRK1, NSMCE2,
YWHAQ, POLR1A, SF3A3, ZNF367, PPIG, DYNLL2, RBBP6, PLEKHA7, AURKA, HSP90AB1, EIF3H, GLRA3, DNM2, ATRX, SLTM, RPL11, ADARB1, SRRM2, PPM1G, ICMT, SLC2A4RG, TRIM27, NQO1, VAPB, ENO1,
PTPRG, MLEC, CFAP97D1, VPS45, SETD2, SCAF11, QRICH1, RFC2, ATP11C, TOM1L2, ATP5F1A, GAPDH, SMC4, RPS3A, CSTF1, CUEDC1, ZNRF3, PTPN1, RHBDD2, RDX, KPNB1, NAA15, KIF11, CDC42BPA, RAN,
PSMB7, ADISSP, NCAPG2, MAZ, GRB2, ZNF678, VAMP8, SYNPO2, MAPK9, SEPTIN6, RPL18, RPL29, FBXL18, CTBP2, VPS29, CDK12, AP3D1, SIKE1, ATRAID, BAZ1A, CPT1A, WWP1, FOXA1, NLN, YEATS2,
VPS72, GLI3, UBC, RPL35A, PAPOLA, RPL27A, TUBA1B, SSH2, APPBP2, PPP6R3, PITPNA, DOCK1, PUS7, PRDX4, PFN1, HSP90AA1, CTSD, POLR2L, RBMS1, ATP2A3, KIAA0232, SMARCA4, ATP6V0B, APRT, DCTN1,
COXFA4, XRCC5, SOS2, RAP1GDS1, DDX56, CCT6A, NRDC, TMEM65, EIF3J, DNAJC5, YY1, SAE1, PSMB5, JAK1, EIF2B3, ARPC2, TOB1, RALGAPA2, ATP6V0D1, TOMM70, UBTF, AFDN, SLC12A2, PUF60, IBTK,
DAND5, KCMF1, RBM15, ZMYND8, EIF4G1, ATP6V1G1, PKM, DST, GSPT1, TIAL1, CENPP, SGCG, PSMD6, AP2A1, STAU1, ANKRD52, EEIG1, CRTC1, TNPO1, DHTKD1, ELOVL1, SMAD3, GAPVD1, FREM2, PIK3R4,
DHX36, FAU, SLC38A1, R3HDM1, PTBP3, SRP72, SF3B2, TMPRSS4, ZBTB37, CYB561, CYTH1, HSPH1, GABPB1, P4HB, PSMD14, GTF3C4, GSE1, RPN2, ZNF106, NPEPPS, RPLP1, DIP2C, BICD2, CLDN4

Down-regulated or lower (497):
ABCA12, ABCC5, ABHD18, ABR, ACSL3, ACSS3, ADCY9, ADGRV1, AFF1, AGR2, AHCTF1, AHNAK, AKAP10, AKAP13, AKAP8L, AKAP9, ALMS1, AMIGO2, ANK3, ANKS1B, ANO10, AOPEP, APAF1, APBB2, APOD,
APP, AQR, AREG, ARFGEF1, ARFGEF3, ARFIP1, ARHGAP26, ARHGEF11, ARHGEF12, ARID2, ARID4B, ARID5B, ARL15, ARMC9, ARMH4, ARSD, ASH1L, ATF7IP, ATF7IP2, ATP2A2, ATP5MJ, ATRNL1, AVL9, B4GALT1, BASP1,
BCAS1, BCLAF1, BMPR2, CAB39, CADM1, CALCR, CAMK1D, CAMK2G, CAPN8, CAPZA2, CAV1, CBR4, CCDC122, CCDC57, CCN5, CCSER1, CD55, CD59, CD9, CDK13, CDK17, CDR2, CEACAM5, CELF1, CELSR1,
CEMIP2, CEP89, CHD3, CHD6, CLASP1, CLASP2, CLCN3, CLIC4, CNKSR3, CNOT4, COL4A5, COQ10B, CPA6, CRADD, CREB1, CSNK1A1, CST3, CSTPP1, CTNNA1, CTNND2, CUL5, CUTC, CWF19L1, CXXC5, CYFIP1,
CYRIB, DAAM1, DCAF11, DDAH1, DEGS2, DENND1A, DIAPH2, DIDO1, DIP2B, DLC1, DMXL2, DNAAF9, DNASE1L1, DNM1, DNMBP, DOK7, DRC8, DSCAM, DSPP, ECE1, EEF1A2, EHMT1, ELP2, EMP2, ENPEP,
EP400, EPB41, EPHA4, EPHB4, ERBB3, ERBIN, ERCC3, EXOC6B, EXT1, FAM241A, FARS2, FBXL17, FGF12, FGF13, FGFR1, FHIP1A, FLNB, FMN1, FOCAD, FOXN3, FOXO1, FOXO3, FOXP1, FRYL, FUBP3,
FXYD3, GAB2, GFPT1, GFRA1, GLG1, GNS, GOLGA4, GOLM2, GOLPH3, GON4L, GORASP2, GPR137C, GREB1, GREB1L, GRHL2, GTF2I, GTF2IRD1, H2BC5, H4C8, HEATR6, HECTD1, HECW2, HIBCH, HIF1A, HIPK2,
HIVEP3, HMCN1, HNRNPH1, HS3ST3A1, HSPB1, IDI1, IFI6, IGF1R, IGFBP5, IGSF1, IL10RB, IL4R, ILF2, IMMP2L, INPP4B, IP6K1, IQANK1, IRS1, ITFG1, ITGB1, ITPKC, ITPRID2, JMY, JUP, KAZN,
KCNK15, KCNK6, KDM3A, KDM4B, KDM4C, KDM5B, KIAA1217, KIDINS220, KIF16B, KIF20B, KRCC1, KRT19, KYNU, LARGE1, LDLRAD4, LEPROT, LITAF, LMBR1, LMNA, LMNB1, LONRF2, LPP, LRMDA, LRP1B, LYPD6B,
MACROD2, MALRD1, MAML3, MAN1A1, MAN1A2, MAP3K1, MAP3K2, MAPKAPK2, MARCHF1, MARCHF6, MARF1, MARK2, MAST4, MB21D2, MBNL2, MBTPS1, MECOM, MED13L, MED27, MGAT4A, MGME1, MICU1, MIER1, MLPH, MREG,
MRTFB, MTSS1, MUC1, MUC16, MYB, MYH14, MYO1E, MYO5B, MYO5C, MYOF, N4BP2L2, NAALADL2, NALF1, NAV2, NBEA, NBPF15, NCKAP5, NCOA1, NCOR1, NDE1, NEBL, NEK7, NEO1, NHS, NHSL1,
NOTCH3, NPAS3, NPNT, NR2C2, NRCAM, NRIP1, NRP1, NT5C2, NT5C3A, NTN1, OPA3, ORC5, OSBPL10, OSBPL2, OSBPL9, PACS1, PACSIN2, PAIP2, PALLD, PAN3, PARD3, PARD6B, PCED1B, PCLO, PCNX1,
PDE7A, PDIA6, PDSS2, PDXK, PEAK1, PGCKA1, PHACTR4, PHF2, PHF21A, PHYKPL, PIAS3, PIGM, PIGU, PIK3C2B, PIK3CB, PIK3R1, PLCB1, PLCXD3, PLD3, PLEC, PLOD2, PLXDC2, PMEPA1, POLR2A, POU2F1,
PPIB, PPP1R12A, PPP1R13B, PPP2R5C, PPP3CB, PPP4R3A, PRAG1, PRLR, PRRC2B, PRSS23, PSEN1, R3HDM2, RAB10, RAB22A, RAD51B, RANBP17, RARS2, RBM6, RC3H1, REV1, RICTOR, RMND5B, RNASE3, RNF103-CHMP3, RNF115,
RNF130, RNF149, ROCK2, RPL13A, RPL36, RPLP2, RPRD2, RPS18, RPS5, RTN3, SASH1, SATB2, SCAI, SCD, SCD5, SCUBE2, SDC4, SDHC, SDK1, SEC22A, SEC24A, SEMA3C, SEMA3E, SENP6, SERINC5,
SERPINA3, SETDB1, SETX, SFMBT2, SH3BGRL, SHANK2, SHISA9, SIDT1, SIPA1L1, SLC12A9, SLC24A3, SLC2A10, SLC35D2, SLC35E1, SLC35F5, SLC38A2, SLC39A6, SLC4A1AP, SLC9A1, SMAD2, SMC6, SMIM14, SND1, SNED1, SNRPD2,
SNX24, SOS1, SOX4, SPINT1, SPIRE1, SPPL2A, SPTLC2, SRGAP1, SRGAP2, SRSF4, SSR4, ST8SIA6, STK38, STRN, STX12, STX16, SUCO, SULF2, SUMF2, SVIL, SYCP2, SYT10, TAF7, TANC2, TASP1,
TBC1D32, TBC1D9, TBK1, TBL1X, TBL1XR1, TCF7L2, TENM3, TET2, TET3, TFF1, TFF3, TGOLN2, THADA, THRB, THSD4, TLE1, TMC4, TMCC1, TMCO4, TMED8, TMEM144, TMEM160, TMEM164, TMEM192, TMSB4X,
TNFRSF11B, TNFRSF1A, TNK2, TNPO3, TNRC18, TNRC6B, TOP6BL, TPBG, TPM1, TPR, TRAPPC10, TRIO, TRIQK, TRPM7, TSC22D1, TTC19, TYW1B, UBA6, UBE2E2, UBE2E3, UGGT1, UNK, URI1, USP14, USP25,
USP33, USP54, UVRAG, VCP, VKORC1L1, VMP1, VPS13B, VPS51, VPS8, WWC2, YLPM1, YWHAZ, ZBTB35, ZC3H13, ZDHHC14, ZDHHC20, ZER1, ZFHX3, ZMYND11, ZNF611, ZNF638, ZSWIM5
